Gene list: TMED1
Species: Homo sapiens
Database: Harmonizome dataset CM4AI KOLF21J CRISPRi Gene Perturbation Atlas
Description: transmembrane emp24 protein transport domain containing 1. This gene belongs to the TMED (transmembrane emp24 domain-containing) protein family, which is involved in the vesicular trafficking of proteins. The protein encoded by this gene was identified by its interaction with interleukin 1 receptor-like 1 (IL1RL1) and may play a role in innate immunity. This protein lacks any similarity to other interleukin 1 ligands. Alternative splicing results in multiple transcript variants of this gene. [provided by RefSeq, Jul 2013] (NCBI Entrez Gene Database, 11018)
Set type: gene perturbation
Association: gene-gene perturbation associations by differential expression of gene A following perturbation of gene B
Measurement: gene expression by RNA-seq

Increased expression (222):
GJA9, INSM1, THEM6, GRAP2, RGS11, FAM131C, ABHD15, ASB14, NACA2, CCDC62, DMTN, AWAT1, MYBPHL, C11orf96, ARHGDIB, SLC22A14, CDH22, MYOCOS, ZNF804A, EVI2A, LOC105378220, OXER1, GOLGA8R, NAT2, GDPD4,
AZGP1, SLC25A41, EPHX4, BTC, HRH1, BTK, CFAP53, PRR4, UBE2U, PI16, SIX6, STAP1, SIX3, SIGLEC7, MRC1, ETV2, EDDM3A, LCN12, FTCD, WNT8B, CRH, OCSTAMP, CX3CR1, MUC20, FSCN2,
TUBB1, RSPO3, C19orf67, TAS2R13, TAL1, ALPK2, TRIM77, GCKR, TCP11, SPMAP2L, LTB4R2, PNLIPRP3, TRPC7, FMOD, SMPX, SPMAP1, ADRB1, DOK2, OR51M1, HAO2, FYB1, OR56B2, SMIM32, THSD8, CFAP97D2,
CIBAR2, DIPK1C, DYNLT4, GK3, TMEM275, TRPA1, MLANA, BHLHA9, TFEC, NHLRC1, C10orf67, PCDHA2, TBX22, TBX20, SLC22A10, ACR, SLC45A2, MIA, BEST3, GPR85, SHC4, C7, S100G, CCR8, GJD4,
PIWIL3, C6orf118, MS4A6E, OR10R2, RNASE13, WFDC1, ADAM8, ADAM2, TDRD10, NPBWR1, GABRR3, CRHR1, IL21R, PCP2, NLRP14, PCDHGB4, ITGBL1, DNAJB13, ERICH4, OXGR1, OR56A3, GSTT2B, KLHL6, AGXT2, HRCT1,
KLK7, POU4F1, KCNA5, MEIS1, SLC17A3, ZPBP, ZNF835, BTG4, OR52N2, FAIM2, C1orf105, PLCD4, C8G, HLA-DOB, PRR35, FGG, ARL13A, GDPD3, AGAP2, TAGAP, MZB1, MORC1, ECM1, POTEJ, AMDHD1,
POTEF, SDSL, SLCO1C1, CD8B, TRPM5, GCM1, GPRC5A, IL33, NUTM2A, CDCP2, CLEC7A, CMTM5, ARSH, LHX6, RNF224, CD22, CD34, AGR2, PODN, GALNT15, ALG1L2, CWC25, OGN, LRRN3, HIP1R,
PKD1L2, NPAS3, ZNF10, CAPN7, NARS2, FTSJ1, ZMYM5, PXDNL, SH2D4B, ADGRG2, ERICH6, KRT222, SLC9A8, FSTL5, NAGS, KCNJ10, THOP1, RNASE4, CDON, TET2, GLT8D1, GOLGA2, TGFA, MAP3K3, SYT4,
NEU3, STK4, FANCM, CCND1, CD44, RNF138, SOX5, NIBAN1, DCLRE1A, WARS1, TSLIG2, TP53INP1, DRG1, RARRES1, DRC3, TMED2, CKAP2, DSE, GRAMD2A, AP3S2, TTC33, ANXA6

Decreased expression (94):
- NPY (neuropeptide Y)
- PLK3 (polo like kinase 3)
- C19orf38 (chromosome 19 open reading frame 38)
- PRSS21 (serine protease 21)
- ACOX2 (acyl-CoA oxidase 2)
- CRB1 (crumbs cell polarity complex component 1)
- LRRC55 (leucine rich repeat containing 55)
- CD300A (CD300a molecule)
- AQP4 (aquaporin 4)
- GRIN1 (glutamate ionotropic receptor NMDA type subunit 1)
- SNPH (syntaphilin)
- ZNF534 (zinc finger protein 534)
- GMNC (geminin coiled-coil domain containing)
- CHTF8 (chromosome transmission fidelity factor 8)
- UPK3A (uroplakin 3A)
- SERPINA5 (serpin family A member 5)
- CCDC13 (coiled-coil domain containing 13)
- NICN1 (nicolin 1, tubulin polyglutamylase complex subunit)
- PLA2G5 (phospholipase A2 group V)
- KCNA3 (potassium voltage-gated channel subfamily A member 3)
- OVOL1 (ovo like transcriptional repressor 1)
- GOLGA8H (golgin A8 family member H)
- DUSP9 (dual specificity phosphatase 9)
- VSTM1 (V-set and transmembrane domain containing 1)
- CCR6 (C-C motif chemokine receptor 6)
- SLC2A7 (solute carrier family 2 member 7)
- KLK6 (kallikrein related peptidase 6)
- PDE3B (phosphodiesterase 3B)
- VPS13B (vacuolar protein sorting 13 homolog B)
- PRKD1 (protein kinase D1)
- FGF2 (fibroblast growth factor 2)
- PCP4 (Purkinje cell protein 4)
- MBOAT1 (membrane bound glycerophospholipid O-acyltransferase 1)
- TMX4 (thioredoxin related transmembrane protein 4)
- CNPPD1 (cyclin Pas1/PHO80 domain containing 1)
- ZNF365 (zinc finger protein 365)
- RHOV (ras homolog family member V)
- JADE3 (jade family PHD finger 3)
- SOX7 (SRY-box transcription factor 7)
- CD164L2 (CD164 molecule like 2)
- NALCN (sodium leak channel, non-selective)
- UQCC4 (ubiquinol-cytochrome c reductase complex assembly factor 4)
- PHF12 (PHD finger protein 12)
- MRPL41 (mitochondrial ribosomal protein L41)
- IGFBP5 (insulin like growth factor binding protein 5)
- YKT6 (YKT6 vesicular SNARE protein)
- NOL4L (nucleolar protein 4 like)
- VSIG10L (V-set and immunoglobulin domain containing 10 like)
- MOXD1 (monooxygenase DBH like 1)
- LTA4H (leukotriene A4 hydrolase)
- MAP4K2 (mitogen-activated protein kinase kinase kinase kinase 2)
- CCT8 (chaperonin containing TCP1 subunit 8)
- DHDH (dihydrodiol dehydrogenase)
- PTPRN (protein tyrosine phosphatase receptor type N)
- STK39 (serine/threonine kinase 39)
- RPL8 (ribosomal protein L8)
- TRIP12 (thyroid hormone receptor interactor 12)
- COL12A1 (collagen type XII alpha 1 chain)
- DDX28 (DEAD-box helicase 28)
- RPSA2 (ribosomal protein SA 2)
- XK (X-linked Kx blood group antigen, Kell and VPS13A binding protein)
- EME2 (essential meiotic structure-specific endonuclease subunit 2)
- FGF22 (fibroblast growth factor 22)
- POLR3E (RNA polymerase III subunit E)
- KLK14 (kallikrein related peptidase 14)
- ADRA1D (adrenoceptor alpha 1D)
- PCCA (propionyl-CoA carboxylase subunit alpha)
- RAD23A (RAD23 nucleotide excision repair protein A)
- BEND5 (BEN domain containing 5)
- PCNP (PEST proteolytic signal containing nuclear protein)
- AR (androgen receptor)
- CD81 (CD81 molecule)
- PRKX (protein kinase cAMP-dependent X-linked catalytic subunit)
- NAA50 (N-alpha-acetyltransferase 50, NatE catalytic subunit)
- CETN2 (centrin 2)
- PCLAF (PCNA clamp associated factor)
- PLPP3 (phospholipid phosphatase 3)
- SUGT1 (SGT1 assembly cochaperone of MIS12 kinetochore complex)
- SYNE1 (spectrin repeat containing nuclear envelope protein 1)
- USP39 (ubiquitin specific peptidase 39)
- ARL15 (ARF like GTPase 15)
- KCNN3 (potassium calcium-activated channel subfamily N member 3)
- NEDD8 (NEDD8 ubiquitin like modifier)
- MAP1LC3B (microtubule associated protein 1 light chain 3 beta)
- ERCC8 (ERCC excision repair 8, CSA ubiquitin ligase complex subunit)
- ASMTL (acetylserotonin O-methyltransferase like)
- AGAP5 (ArfGAP with GTPase domain, ankyrin repeat and PH domain 5)
- TUBA1A (tubulin alpha 1a)
- CDH9 (cadherin 9)
- SLC35A1 (solute carrier family 35 member A1)
- TSGA10 (testis specific 10)
- GDAP1L1 (ganglioside induced differentiation associated protein 1 like 1)
- BFSP1 (beaded filament structural protein 1)
- PSMG2 (proteasome assembly chaperone 2)
